Gene list: Acifran
Species: Homo sapiens
Database: Enrichr library LINCS L1000 Chem Pert Consensus Sigs
Set type: genes differentially expressed after treatment with a drug or compound
Resource: https://maayanlab.cloud/sigcom-lincs/#/Download

Up-regulated or higher (246):
ABHD3, ACO1, ACSL1, ADARB1, ADCY1, ADIPOQ, ADM, AGT, AIM2, AKAP8L, AKR7A2, ALDH2, ALOX5, AMPD3, ANAPC13, ARG2, ARNT2, ARPP19, ASPH, ASPN, ATAD2, ATP6V0E2, AZGP1, BSG, BST2,
C1S, CASP2, CBS, CCL19, CCL8, CCNL2, CD36, CD40, CEBPB, CENPU, CFB, CHN2, CILP, CITED2, CKB, CLGN, COL6A2, COPS7A, COQ8A, CPS1, CRISPLD2, CSGALNACT1, CTSH, CXCL13, CXCL9,
DAAM2, DAZAP1, DCXR, DEAF1, DGKD, DHCR24, DHCR7, DHRS1, DHRS11, DNAJA3, DNAJC7, DUSP5, DVL1, EDRF1, EIF5A, EMP3, ENAH, ENO2, ENO3, EVL, EXOC7, FADS2, FAN1, FARSA, FASN,
FIS1, FKBP4, G0S2, GALNT3, GCLC, GLUL, GNA11, GOLGA8A, GPD1L, GPI, GRAMD4, GRB14, GSTT1, GTPBP1, GYG2, HES1, HHEX, HIRA, HK2, HNRNPA0, HOOK2, HPN, ID1, IDO1, IGFBP5,
IMPA2, INPP5A, IRF8, ISL1, ITGA7, JCHAIN, KCNS3, KDM7A, KMO, KRT18, KYNU, LARP4, LEF1, LMNB1, LONP2, LRBA, LRFN4, LRIG1, LTBP3, LTF, LY6E, LYZ, MAF, MAGEA3, MAGEA6,
MAN2A1, MAOA, MARCKSL1, MB, MCM3, MEX3D, MLPH, MMP14, MMP9, MOCOS, MOK, MRPL12, MRPL40, MRPS30, MS4A6A, MT1E, MT1G, MT1X, MTCL1, NADK, NKTR, NNMT, NOTCH2, NUDC, NUPR1,
NUSAP1, NVL, OGFOD3, OSBPL10, P4HB, P4HTM, PBX3, PCLAF, PDAP1, PDLIM4, PFKM, PGGHG, PHF10, PIK3R3, PILRB, PIM2, PIP, PLA2G4A, PLIN1, PLOD2, PLTP, PMEPA1, PMP22, POLG2, PPP1R1A,
PPP1R3C, PPP3CA, PRC1, PRDX2, PRKAR2B, PTPRF, QDPR, RAB20, RAB38, RACGAP1, RANBP1, RERE, RIN2, RNASE3, RRBP1, RXRA, SAA4, SCD, SDF4, SERPINF1, SFRP1, SHC1, SIRT3, SLC29A1, SLC37A4,
SLC6A8, SLC7A5, SLC7A8, SNRNP40, SNX10, SOCS1, SOD2, SORD, SOX9, SPOCK1, SRSF1, STC1, STEAP3, STIP1, SVIL, TBC1D16, TBC1D9, TBL1XR1, TFF3, TGFB1, TGFBI, TGM2, TIMELESS, TIMP1, TLR4,
TM7SF2, TMEM158, TMEM259, TNC, TNFAIP8, TNFSF13, TNIK, TPI1, TRAPPC3, TRIB2, TSC22D1, TXNDC9, TYMP, TYMS, UAP1, UCP2, ZBTB18, ZDHHC4, ZNF512B, ZNF532, ZWINT

Down-regulated or lower (246):
IFI27, ANXA1, SCGB2A1, KLF10, CXCL8, CEACAM7, IL1R1, WIF1, PPBP, TWIST1, CCN1, NEDD9, ACE2, DHRS2, PFKL, XYLT1, LY75, PID1, SRPX2, PDGFRA, CD52, TLE4, SORL1, TSPAN5, BCAS1,
ASS1, THAP12, F2RL1, SELENOW, CXADR, BCL11A, HOPX, TPM4, F2R, SMAGP, NPTX2, CST1, GAP43, PTN, IER5, PRPF4, TYRP1, SNAP25, PAK1, KRT23, FERMT1, FEZ1, S100A9, PRR5L, GPX7,
OPN3, RHOBTB1, MAGED2, CLIC5, KLF4, ARHGDIB, ATP1B3, AQP4, SH2D1A, HSDL2, ADGRL2, FBLN5, DKK3, ADH1B, TAB2, RGCC, GALNT1, FGFR4, DKK1, CORO1A, WNT5A, CEACAM6, CDKN1B, FABP7, PHLDA1,
ALCAM, MID1, JAM3, GPM6B, TOX, SATB2, SLC38A1, AZIN1, COX7A2, GPX2, MFAP3L, CXCL1, ABCA8, CDH11, GJA1, DNTT, MMP10, CHL1, LAMP3, PRSS12, PLLP, COX4I1, PTX3, ACOT9, DLK1,
INAVA, S100A8, GPC3, RBP1, MATN2, OXTR, RAPGEF5, PELI1, HPGD, CXCL3, CD69, SCNN1B, YPEL5, ATP8B1, ITM2C, LIMS1, RAP1B, EFNB2, ESR1, EDN3, NDNF, CLTB, JADE3, SLC16A4, FABP5,
IKZF1, SERPINA5, MRPS16, BAALC, MAL, BAMBI, HTRA1, NPR3, GMFG, EPS8L1, ABCB1, TCF21, E2F2, PTPRN2, PTGDS, BRD2, ADIRF, ARPC2, THBS1, RAB11FIP1, NEBL, GABRP, EHD3, RCAN1, BTG3,
MYRF, BPHL, ACTA2, PADI2, RBM3, VSNL1, GNAI1, MAFF, SCGB1A1, C7, CYP1A1, COL5A2, CEACAM5, TUBA1A, SOSTDC1, ADD3, PLIN3, PNKP, ABLIM1, PAMR1, ROBO1, FAM171A1, SPINK1, RHOC, KLK11,
GLIPR1, HSPA2, ATF3, CSRP2, AREG, ENC1, MSLN, DUSP11, NFASC, PECR, STMN2, FLRT3, FAIM, MYLK, TUBB2A, RGS4, TNFSF4, NR1D2, FAR2, KRAS, GATA6, SLC6A14, RAP2A, PNMA8A, CXCL2,
CYP4B1, TUBB2B, CLEC11A, MAGT1, TNFAIP3, SLPI, PCSK1N, DDX21, AOC1, BPGM, BCAT1, SRGN, ABCG2, AHR, NAP1L1, AK5, SPRR3, PEG3, LAMB1, OSBPL1A, CAV2, TP53I3, JAM2, IL2RG, PAPSS2,
GRB7, ZFP36L2, SYT1, SCGB1D2, MAP1LC3B, PRKCH, CRABP2, CXCL5, SCGB2A2, PI3, TRPV2, PLS3, CIAO3, KCNJ15, SFTPC, KLK10, PPP1R13B, EMP1, LCN2, FGFBP1, COG7
